Organism: Homo sapiens
Source: Harmonizome dataset LINCS L1000 CMAP Chemical Perturbation Consensus Signatures
Set type: small molecule perturbation
Association: gene-small molecule associations by differential expression of gene following small molecule perturbation
Measurement: gene expression by L1000 assay

Increased expression (236):
LYRM1, ROPN1B, BCKDHA, IL16, ASIC4, CIRBP, GMCL1, CRTAP, PPP1CB, CTSF, RSPH14, COQ3, GABRP, HADHA, RAP1B, TMEM231, NSG1, SNX2, CCNH, BMERB1, HCCS, PPA2, MGP, ARFIP1, MTHFR,
STEAP1B, TMEM106B, AGGF1, ACTG2, TMT1A, CAAP1, EFNB3, ATPAF2, HPS5, NUP107, CLEC10A, GLB1L, SRBD1, SEC24B, CCT6B, TMEM50B, MAP3K7, SEC23A, DNALI1, MAP2K6, FBXL5, PCDHA3, MTSS1, ADAM9, GRIK2,
COMMD8, CAT, ROBO1, H2AC18, ELP4, HDAC2, TMX4, PHKG1, TBXAS1, CR1, PDCD10, RNASE1, APH1B, EYA1, NUDT6, ADAMTS2, KLHDC2, MMP1, MAPRE3, APP, HFE, CELP, USP14, SNAP23, SPCS3,
ICA1, HNMT, DUSP11, MAD2L1, AHR, NKX3-2, TRIB2, CYP1B1, S100A3, EIF4G1, PPIL6, CRIPT, ACAP2, USP20, TMED1, LALBA, CNN1, CTSZ, PKLR, CCN6, IL4R, FAM131A, ANXA4, TCEA2, CBR4,
ADH5, MAGEH1, LMX1B, FRG1, GNPDA1, KLHL7, TEAD1, PCMT1, P3H4, DUSP26, THBS3, PGAP1, PDSS2, FCER2, HOXC5, TNFRSF1B, PPIE, EVI5, PDHA2, NRTN, ACSBG2, PACRG, TUBA1A, SKAP2, MRPS10,
TLR6, AIP, VGLL1, ELAC2, RMDN1, CCDC40, PAK6, IFT56, TMOD1, JMJD4, HMGN4, LGI2, PIK3C2A, CFAP46, PMP22, NIPSNAP2, RBM8A, CAPZA1, IL1R1, KRT5, RALGDS, POU3F4, S100A13, UEVLD, ACTA2,
KRT23, CKMT2, ELK3, NDFIP1, ERAP1, CD209, PTGER4, DPM3, SNX6, UROD, AREG, RAMP2, FBXO22, ANGPTL8, IRF2, TSPYL1, C1D, ETV1, MTMR6, GINS4, MMP3, ALX1, RAB8B, TFDP2, WLS,
MARCHF1, FKBP14, CRABP1, CLTA, ABHD6, SLC18A3, TUBA4B, CD302, DNASE1L3, DNAH3, HMGCR, AHDC1, SMCP, PSMC6, CHST12, RAP1GAP, MYH13, GYG1, STON1, MYH11, LMOD1, KRT15, PRKD3, CHRNA4, ATP10D,
JUN, GATA1, DUOX1, C4BPA, ABHD10, IL7, CFAP45, CCL24, PARG, BNIP3, TMEM87A, ATP2C1, LRCH4, SERP1, ALOX15, H1-2, COX7A1, PKP1, RNF138, RIMS1, CAND1, TASP1, GAS1, MR1, RNF141,
GPR173, PIAS2, DGKG, CCDC134, FGF18, ATXN7L1, SIRT4, ST7, ACSL4, GLCE, FAM182A

Decreased expression (293):
EI24, ANKRD49, UBE3C, PRDX1, NME1, MTHFD1, LPAR2, CDKL5, ACP6, ZXDB, DNMT3B, ITGB5, KIAA1549L, UQCRH, NQO2, RELB, RNF10, KLF8, PANX1, RPA4, UBA52, ATP5PD, LAMA3, CCDC93, USP18,
IGHMBP2, OAS3, SIN3B, DEPDC1B, SMG8, NUP210, SMG5, LRP2, CFAP44, GNAS, SCRN1, ENO1, RAB17, DGKE, RPS2, KAT7, TARS1, VDAC1, RPL22, COX8A, TMEM147, IFIT2, DROSHA, ZNF202, RNF220,
ZNF83, VDAC2, GREB1L, S100A14, EXPH5, STARD13, RPL12, APLP2, PNPLA4, CHD7, SLC35F2, ACADL, MC5R, TUBB2A, CER1, RPL4, ZFP2, OR7A10, ANOS1, RPS20, GRM5, HLA-F-AS1, IFIH1, MOGAT2, IRAK3,
GSTM1, SLC49A3, MED17, GSTM2, RPAP1, RIC8B, EPS15L1, MTUS2, UQCR10, ZNF208, DTX4, NPIPA1, XRCC5, MST1R, PAX8, STAT1, NAA16, DENND2A, FOXH1, IRF1, TNS3, MRE11, AKAP8, YBX1, KMT2A,
IL17RA, LPAR4, CLDN6, UBA1, USB1, DIAPH1, CARS2, SERHL2, IGBP1, MRC2, NPHP1, NUP188, RBM41, PLIN2, STT3A, TMEM184B, RNPEP, STX17, DDX3X, PARD3, HBS1L, ACAD8, SNHG20, TTC4, PKD1P1,
NOX3, TAS2R7, SPTAN1, DNASE2B, ATP5MC2, GPR153, TRAF2, GPI, DPAGT1, PITPNB, DIRAS2, ZNF783, OLR1, STARD5, XBP1, SIK3, SEC61A2, COX6C, THTPA, ACE2, FKBP15, SAE1, KCNA3, MBOAT7, ITGA3,
BTBD18, KNL1, ECPAS, FGF1, PFKFB3, CLK4, SAMD4A, GLB1L2, SV2B, PAXIP1, RPS25, GGA3, CUL3, ZNF235, NDUFA1, ZNF813, HDC, OAS1, SEC14L5, MTARC2, FOXJ3, ABL1, ZNF345, FBRS, PRG2,
DNM1, POLR2L, SNRPD3, CTAGE1, SLC25A23, NSD2, EGOT, UBXN2B, CARD8, SDS, HIGD2A, HNRNPU, MAGEA4, OR2S2, ADAMTSL3, PLAAT2, ARHGEF10, TAF1D, RIGI, PATZ1, RAB3GAP1, PHB1, STK25, MOBP, LARP1,
PPME1, SCLY, PHLPP2, PILRB, IARS1, TRAF3IP3, AGPS, HNRNPC, ZNF257, NUCLEOLIN, LRRC14, TAS2R16, DIO2, RNF185, ZNF337, MS4A2, OR12D2, CHRNB3, MYH9, BCR, TRIM36, RALGAPB, SNRPF, CORO7, GPATCH2,
COG4, ZNF195, UNC5B, CD70, KBTBD11, MAP4, WDR45B, TRPV5, AKAP8L, ZC3H4, ARHGAP33, DPP4, NOL9, THAP4, OR2J3, SLC26A6, SLC52A2, ARHGEF16, RNASE2, YAP1, GNRH1, ANO10, UPF1, KANSL1L, TCTN1,
MAP4K4, CPLANE1, HIVEP2, MAP2K5, APBB2, BRD7P3, CRYBB2P1, NOP53, SLC22A13, KCNMB3, EEF1B2, ZC3HAV1, KDM4B, TGS1, ABLIM1, CDR2L, MMP28, SRM, C2CD3, POU5F1B, NFKB1, SPR, CTRL, CNTN6, PASK,
ZSCAN9, TRAF1, ZNF250, IKZF3, LAS1L, COL5A3, CTNNBL1, APRT, GFRA1, ALDH7A1, SIPA1L3, DDX5, NPAP1, TCEA1, FARP2, PDHA1, FOXJ2, SCRIB

Set: BRD-K56976888
